Organism: Homo sapiens
Source: Enrichr library LINCS L1000 Chem Pert
Set type: genes differentially expressed after treatment with a drug or compound
Resource: https://clue.io/

Up-regulated or higher (67):
- ACKR3 (atypical chemokine receptor 3)
- ANXA3 (annexin A3)
- ATF3 (activating transcription factor 3)
- BBOX1 (gamma-butyrobetaine hydroxylase 1)
- BTG2 (BTG anti-proliferation factor 2)
- CCN1 (cellular communication network factor 1)
- CD24 (CD24 molecule)
- CDKN1A (cyclin dependent kinase inhibitor 1A)
- DDB2 (damage specific DNA binding protein 2)
- DHRS2 (dehydrogenase/reductase 2)
- DUSP14 (dual specificity phosphatase 14)
- DYRK3 (dual specificity tyrosine phosphorylation regulated kinase 3)
- EGR1 (early growth response 1)
- EGR3 (early growth response 3)
- EMP3 (epithelial membrane protein 3 (MAM blood group))
- EPHA2 (EPH receptor A2)
- EZR (ezrin)
- FHL2 (four and a half LIM domains 2)
- FOSB (FosB proto-oncogene, AP-1 transcription factor subunit)
- FOSL1 (FOS like 1, AP-1 transcription factor subunit)
- GABRE (gamma-aminobutyric acid type A receptor subunit epsilon)
- GADD45A (growth arrest and DNA damage inducible alpha)
- GATAD2A (GATA zinc finger domain containing 2A)
- GDF15 (growth differentiation factor 15)
- GLIPR1 (GLI pathogenesis related 1)
- H1-2 (H1.2 linker histone, cluster member)
- H2AC6 (H2A clustered histone 6)
- H2BC12 (H2B clustered histone 12)
- H2BC12L (H2B clustered histone 12 like)
- H2BC5 (H2B clustered histone 5)
- H2BC6 (H2B clustered histone 6)
- H2BC7 (H2B clustered histone 7)
- H2BC9 (H2B clustered histone 9)
- H4C8 (H4 clustered histone 8)
- HBEGF (heparin binding EGF like growth factor)
- HMOX1 (heme oxygenase 1)
- HSPA4L (heat shock protein family A (Hsp70) member 4 like)
- JUNB (JunB proto-oncogene, AP-1 transcription factor subunit)
- KRT14 (keratin 14)
- KRT17 (keratin 17)
- MAGEA1 (MAGE family member A1)
- MAP2K3 (mitogen-activated protein kinase kinase 3)
- MMP9 (matrix metallopeptidase 9)
- MOK (MOK protein kinase)
- NNMT (nicotinamide N-methyltransferase)
- ODC1 (ornithine decarboxylase 1)
- OXSR1 (oxidative stress responsive kinase 1)
- PER2 (period circadian regulator 2)
- PODXL (podocalyxin like)
- REXO2 (RNA exonuclease 2)
- RGS2 (regulator of G protein signaling 2)
- SDC2 (syndecan 2)
- SESN1 (sestrin 1)
- SLC39A8 (solute carrier family 39 member 8)
- SLC43A3 (solute carrier family 43 member 3)
- SOX9 (SRY-box transcription factor 9)
- SPON1 (spondin 1)
- SSX1 (SSX family member 1)
- TCTN1 (tectonic family member 1)
- TIPARP (TCDD inducible poly(ADP-ribose) polymerase)
- TNFRSF12A (TNF receptor superfamily member 12A)
- TPM1 (tropomyosin 1)
- TRIM36 (tripartite motif containing 36)
- WT1 (WT1 transcription factor)
- XK (X-linked Kx blood group antigen, Kell and VPS13A binding protein)
- YRDC (yrdC N6-threonylcarbamoyltransferase domain containing)
- ZMAT3 (zinc finger matrin-type 3)

Down-regulated or lower (68):
- ABHD2 (abhydrolase domain containing 2, acylglycerol lipase)
- ADD3 (adducin 3)
- ADH1B (alcohol dehydrogenase 1B (class I), beta polypeptide)
- ADH5 (alcohol dehydrogenase 5 (class III), chi polypeptide)
- ALDH1A1 (aldehyde dehydrogenase 1 family member A1)
- ALDH3A2 (aldehyde dehydrogenase 3 family member A2)
- AQP3 (aquaporin 3 (Gill blood group))
- ASPH (aspartate beta-hydroxylase)
- BIN1 (bridging integrator 1)
- CCNF (cyclin F)
- CDK1 (cyclin dependent kinase 1)
- CES1 (carboxylesterase 1)
- CHEK2 (checkpoint kinase 2)
- CLTA (clathrin light chain A)
- COL1A2 (collagen type I alpha 2 chain)
- DPYSL3 (dihydropyrimidinase like 3)
- ERBB3 (erb-b2 receptor tyrosine kinase 3)
- FGA (fibrinogen alpha chain)
- FGB (fibrinogen beta chain)
- FGG (fibrinogen gamma chain)
- FGL1 (fibrinogen like 1)
- FN1 (fibronectin 1)
- FXYD3 (FXYD domain containing ion transport regulator 3)
- GRN (granulin precursor)
- HMGA2 (high mobility group AT-hook 2)
- HOXA5 (homeobox A5)
- IDH1 (isocitrate dehydrogenase (NADP(+)) 1)
- IDH2 (isocitrate dehydrogenase (NADP(+)) 2)
- LAMP3 (lysosome associated membrane protein 3)
- LGALS3BP (galectin 3 binding protein)
- LPAR1 (lysophosphatidic acid receptor 1)
- LUM (lumican)
- MAF (MAF bZIP transcription factor)
- MAP2K6 (mitogen-activated protein kinase kinase 6)
- MARCKSL1 (MARCKS like 1)
- MDH1 (malate dehydrogenase 1)
- MELK (maternal embryonic leucine zipper kinase)
- MLLT11 (MLLT11 transcription factor 7 cofactor)
- MYH10 (myosin heavy chain 10)
- NAV2 (neuron navigator 2)
- NREP (neuronal regeneration related protein)
- NRN1 (neuritin 1)
- OXA1L (OXA1L mitochondrial inner membrane insertase)
- PAPSS2 (3'-phosphoadenosine 5'-phosphosulfate synthase 2)
- PCYOX1L (prenylcysteine oxidase 1 like)
- PDE4B (phosphodiesterase 4B)
- PGM1 (phosphoglucomutase 1)
- PLIN2 (perilipin 2)
- PLPP2 (phospholipid phosphatase 2)
- PPIB (peptidylprolyl isomerase B)
- PPIC (peptidylprolyl isomerase C)
- PRDX2 (peroxiredoxin 2)
- SEMA5A (semaphorin 5A)
- SERINC5 (serine incorporator 5)
- SERPINA3 (serpin family A member 3)
- SLC1A1 (solute carrier family 1 member 1)
- SPARC (secreted protein acidic and cysteine rich)
- SPTSSA (serine palmitoyltransferase small subunit A)
- SUCLG2 (succinate-CoA ligase GDP-forming subunit beta)
- SVIL (supervillin)
- TF (transferrin)
- TOP2A (DNA topoisomerase II alpha)
- TSPAN7 (tetraspanin 7)
- UBE2C (ubiquitin conjugating enzyme E2 C)
- UCHL1 (ubiquitin C-terminal hydrolase L1)
- UGP2 (UDP-glucose pyrophosphorylase 2)
- VCAN (versican)
- WFDC2 (WAP four-disulfide core domain 2)

Gene list: LJP009 A375 24H-ON-01910-0.12
